CPC014 HT29 6H-15-delta prostaglandin j2-10.0
Homo sapiens, Enrichr library LINCS L1000 Chem Pert

Set type: genes differentially expressed after treatment with a drug or compound
Resource: https://clue.io/

Up-regulated or higher (48):
HSP90B1 DCUN1D4 PTK2B RNASEH2A PLXNA1 SLC3A2 ERGIC3 NPC1 KANSL1L PHGDH HSPH1 SERPINB3 GPC1 CLN3 ANKRD12 HSPG2 AMZ2 AMT BAG4 B3GALT1 DTL MELK SPPL2B RFX1 CEP97
C6orf62 SH3BP5 MSH6 ERLIN1 APOE ICAM3 NREP IGHM RFPL2 CD81 SSTR3 CAPRIN1 CDHR1 ALDOB DPT EP300 HOMER2 CLCN7 SYNGR3 SLC22A1 DICER1 C2orf68 SMC1A

Down-regulated or lower (15):
KAZALD1, SPAG7, ATF4, DUSP7, LRPAP1, DTNA, LBP, ATF5, AURKA, CRYZ, COQ8A, CDK1, RABEPK, AP3S2, COL11A1
